Organism: Homo sapiens
Source: Enrichr library LINCS L1000 Chem Pert
Set type: genes differentially expressed after treatment with a drug or compound
Resource: https://clue.io/

Up-regulated or higher (82):
- BMP15 (bone morphogenetic protein 15)
- LIMCH1 (LIM and calponin homology domains 1)
- ENPP1 (ectonucleotide pyrophosphatase/phosphodiesterase 1)
- HEBP1 (heme binding protein 1)
- P4HTM (prolyl 4-hydroxylase, transmembrane)
- INPP5D (inositol polyphosphate-5-phosphatase D)
- CCDC177 (coiled-coil domain containing 177)
- HAB1
- LOC440434
- SEC63 (SEC63 protein translocation regulator)
- ADRA1A (adrenoceptor alpha 1A)
- UBR7 (ubiquitin protein ligase E3 component n-recognin 7)
- TM4SF1 (transmembrane 4 L six family member 1)
- TNFAIP8 (TNF alpha induced protein 8)
- ITGB3BP (integrin subunit beta 3 binding protein)
- MSX1 (msh homeobox 1)
- DTX2 (deltex E3 ubiquitin ligase 2)
- MTMR7 (myotubularin related protein 7)
- LAMB4 (laminin subunit beta 4)
- ACAA2 (acetyl-CoA acyltransferase 2)
- HLA-DRA (major histocompatibility complex, class II, DR alpha)
- HADHA (hydroxyacyl-CoA dehydrogenase trifunctional multienzyme complex subunit alpha)
- KIF15 (kinesin family member 15)
- DR1 (down-regulator of transcription 1)
- CAPZA2 (capping actin protein of muscle Z-line subunit alpha 2)
- CDC14B (cell division cycle 14B)
- PRPF40A (pre-mRNA processing factor 40A)
- GNL3L (G protein nucleolar 3 like)
- MPC2 (mitochondrial pyruvate carrier 2)
- NPM1 (nucleophosmin 1)
- MAPRE3 (microtubule associated protein RP/EB family member 3)
- ITPR1 (inositol 1,4,5-trisphosphate receptor type 1)
- INTS3 (integrator complex subunit 3)
- HAVCR1 (hepatitis A virus cellular receptor 1)
- TCERG1 (transcription elongation regulator 1)
- DGCR6L (DiGeorge syndrome critical region gene 6 like)
- DBH (dopamine beta-hydroxylase)
- ABCA1 (ATP binding cassette subfamily A member 1)
- CARMIL1 (capping protein regulator and myosin 1 linker 1)
- ELAVL2 (ELAV like RNA binding protein 2)
- GDF10 (growth differentiation factor 10)
- NOSIP (nitric oxide synthase interacting protein)
- GAA (alpha glucosidase)
- IFNW1 (interferon omega 1)
- TBC1D1 (TBC1 domain family member 1)
- SFN (stratifin)
- SYK (spleen associated tyrosine kinase)
- ALDH1L1 (aldehyde dehydrogenase 1 family member L1)
- CDC25C (cell division cycle 25C)
- WASHC3 (WASH complex subunit 3)
- PNMA2 (PNMA family member 2)
- AOC3 (amine oxidase copper containing 3)
- NABP1 (nucleic acid binding protein 1)
- CLEC16A (C-type lectin domain containing 16A)
- ENC1 (ectodermal-neural cortex 1)
- HLTF (helicase like transcription factor)
- TMEM230 (transmembrane protein 230)
- STXBP1 (syntaxin binding protein 1)
- PDGFRL (platelet derived growth factor receptor like)
- KIF22 (kinesin family member 22)
- HTR5A (5-hydroxytryptamine receptor 5A)
- APMAP (adipocyte plasma membrane associated protein)
- APOE (apolipoprotein E)
- ATG9A (autophagy related 9A)
- NRG1 (neuregulin 1)
- DDB2 (damage specific DNA binding protein 2)
- ARID5B (AT-rich interaction domain 5B)
- GABRB3 (gamma-aminobutyric acid type A receptor subunit beta3)
- NOX4 (NADPH oxidase 4)
- C6orf62 (chromosome 6 open reading frame 62)
- DSTNP2 (DSTN pseudogene 2)
- HRC (histidine rich calcium binding protein)
- LSM14A (LSM14A mRNA processing body assembly factor)
- UBQLN2 (ubiquilin 2)
- NCR3 (natural cytotoxicity triggering receptor 3)
- ARL4A (ARF like GTPase 4A)
- FPGS (folylpolyglutamate synthase)
- FOXC2 (forkhead box C2)
- EMG1 (EMG1 N1-specific pseudouridine methyltransferase)
- ITGBL1 (integrin subunit beta like 1)
- NR1H2 (nuclear receptor subfamily 1 group H member 2)
- TCP11L1 (t-complex 11 like 1)

Down-regulated or lower (95):
C2CD2 TIMM17B ATP8A1 ATP9A CD47 GPRC5B OXCT1 B4GALT1 ZPBP NOX1 CDC42BPA RPL18 ZNRF4 MAPKAPK2 CEP85 ZNF862 EPM2A RPP38 BAD ZNHIT1 ZNF783 IDH2 CAPNS1 TFDP1 EID1
MIR9-1HG ZYX ZSCAN16 NPRL2 CPE ABCC6 ATXN7L1 IGFBP1 DLGAP1 LHFPL6 CD164 CYP1A1 NUS1P3 DAXX DCPS ZSCAN12 EIF5A IPO7 NRCAM ZNF79 ZP2 ASB1 ADGRB3 ZRSR2 ZNF839
CSH1 RAP1GAP DDR2 SCP2 PLXNA1 DENR DICER1 DHRS2 ESRRA NOP14-AS1 COL19A1 ZNF93 GRK3 BRCA2 RECK AKAP6 SQOR DDX4 PPP2R5D MYL9 BABAM2 CCDC40 ZNHIT6 ZNHIT3 ZNF84
CSPG5 HNRNPH2 POLR1HASP ADRB3 CCDC33 BMP3 NGRN ACHE ZNHIT2 PIGB PSG6 OXA1L AKR1C1 ZZEF1 AP1S1 CHRNG HMG20B CAPRIN1 PRKACA COMT

Gene list: CPC006 LOVO 6H-4-demethoxydaunorubicin hydrochloride (65)-0.08
